Organism: Homo sapiens
Source: Enrichr library L1000 Kinase and GPCR Perturbations
Set type: genes differentially expressed after knockdown, knockout, mutation or overexpression of the named gene
Resource: https://clue.io/

Up-regulated or higher (300):
ABCD1, ACADL, ACHE, ACSBG1, ACTA1, ADAMTSL4, ADCYAP1R1, ADORA1, AGGF1, AGRN, ALDOC, ALLC, ALOXE3, ALX3, ALX4, ANK1, ANKRD11, AP1G2, AP4S1, APOC1, ARID5B, ARL2, ARMH3, ASCC1, ATP2B3,
ATP9B, B3GAT3, BIRC7, BLCAP, BRF1, BZW2, C5, CA14, CACNB1, CACNG1, CACNG5, CADPS, CAMK2B, CBLB, CC2D1A, CCDC30, CCDC81, CCDC87, CCDC92, CCL22, CD209, CDK19, CDK7, CDKN2A-AS1, CENPT,
CHN1, CHRNA10, CHRNB2, CINP, CLTB, CLUH, CLUL1, CNNM2, CNOT4, COPB2, COX6A2, CPLX2, CPN2, CR2, CTNNA3, CTNS, CXCR2, CYP4F2, DCHS2, DHX16, DISC1, DLG4, DNAJC13, DNTTIP2, DRD2,
DTNB, DYRK3, EEF1G, EIF2B5, ENTPD2, ENTREP2, EPHB3, EXTL3, F2RL2, FAM182B, FARS2, FGF8, FOLR2, FOXF2, FPR1, GABRR2, GAD2, GADD45GIP1, GAPDHS, GATA2, GCNT3, GCNT4, GET3, GGA1, GLUL,
GP1BA, GPR4, GPR52, GRIN1, GRM1, GRM3, GRM4, GTPBP1, H2AC13, HABP4, HCN2, HDHD5, HIF3A, HLA-A, HLA-DPA1, HLA-DQB1, HOXA4, HOXA6, HOXC13, HOXC8, HPCA, HRH1, HYDIN, IDH3G, IGF2-AS,
IGFALS, IK, IL12A, IL18BP, JUNB, JUND, KATNIP, KIF17, KIF5A, KLF17P1, KPTN, LARP4B, LGALS13, LGALS8, LHPP, LILRA4, LIPA, LMBR1L, LOC100287590, LOC100294145, LRFN3, LSR, MADD, MAFK, MAGEL2,
MAP1LC3C, MAPK8IP3, MAPK9, MARK1, MASP2, MAST3, MEAK7, MEF2D, METTL1, MGAT5, MIIP, MLL4, MMACHC, MPL, MRTFA, MSC, MSH3, MVP, MYDGF, MYOZ3, N4BP2L1, NBR2, NENF, NGB, NKX2-8,
NOL3, NOVA2, NPY6RP, NUDT7, OR7A10, OR7A5, OTOF, PCDHB6, PCIF1, PDE6G, PDIA2, PDX1, PELP1, PFKL, PHGDH, PIDD1, PIR, PKD1L1-AS1, PKLR, PLEKHA6, PLEKHM2, PLLP, PNPLA2, PNPLA6, POFUT1,
POLR1D, POLR2F, PPIEL, PRAF2, PREP, PRKAA2, PRKCG, PROP1, PSMD9, PTCH2, PTDSS2, PTGFR, RAD50, RAP1GAP, RAPGEF3, RBM6, RBMXL2, RER1, RFX1, RGS6, RNF121, RNF187, RNLS, RNMT, RPL19,
RPL28, RPS8, RYR2, SCN10A, SCN2B, SDK2, SEC14L5, SEMA3C, SERINC3, SEZ6L, SFRP5, SIRT7, SLC12A5, SLC13A3, SLC1A2, SLC22A17, SLC22A7, SLC6A11, SLCO1A2, SNX17, SPAG8, SPECC1L, SPEF1, SPON2, SPR,
SPTBN4, STAU1, STXBP5L, SYN1, SYT17, TAS2R4, TASL, TBC1D22A, TCF4, THTPA, TINF2, TLN2, TMEM212, TMEM258, TNKS2, TPM4, TPT1, TRAPPC3, TSEN2, TTI1, TTLL12, TTLL7, TUBA8, TUBB4A, TUBB7P,
UBE2A, UPF3B, UPK3B, UTY, VCP, VGLL1, VPS13D, VRK3, WARS2, WASL, WDFY3, WDR45, WDR46, WNT6, WSCD2, WWC3, YJU2B, ZBTB7C, ZFHX2, ZFP2, ZFR2, ZFYVE9, ZNF324B, ZNF385D, ZNF768

Down-regulated or lower (300):
MAGEB1, PRMT7, MBNL1, RPS19, IFNA8, ZNF556, UNC5B, RAB7A, DYNC1LI1, DHX34, EIF5, ZNF318, SYNJ1, RNF185, GPC5, KRTAP1-3, RPL23A, APEH, CSGALNACT2, GNAT3, PCNX4, DNA2, PRDM5, ZMYM3, TMEM74B,
CLN6, EXOSC2, RFC2, EFCAB14, CTAGE1, SOX30, CSRNP2, GYPB, XPNPEP1, PADI4, DELEC1, VENTXP1, PPM1G, PLK4, OR1G1, HAND1, PSMA1, PTGIS, DARS2, MAPK8IP2, SARDH, PLEKHJ1, DCTPP1, LUC7L3, BACE2,
YTHDC2, MXD1, PAFAH1B3, PTPRJ, SRBD1, TMPRSS2, EXOSC9, TBR1, NAA35, RAD54B, JPT2, KIF20A, RPL32, AKAP4, JMJD6, APLNR, MCM3, LDHAL6B, FUBP1, TRIP13, SS18, ZNF362, RBBP6, CDC23, AGO2,
MCM3AP, NTHL1, CEP135, TRPC1, EPB41L4B, KRCC1, EIF4G2, CPB1, GINS2, CDC25C, APOO, CCNA2, OR2S2, SEC31B, GHSR, PDSS1, NUP205, COQ4, PRPF40A, BRCA1, PFDN5, BMPR1B, CREB1, RPS12, OR12D2,
KLRD1, VPS28, DGUOK, LYSET, HUWE1, RAE1, LBR, CDC7, MRPS2, PHC3, TM9SF1, CDC6, CYP4A22, CDK16, P4HTM, ZNF184, RPS14, ERO1A, SNTB2, PTTG1IP, ABCC2, LOC284244, ARF1, ERCC6L, UBE2I,
ZNF174, RRP1B, CHMP6, SLC35B1, TRAFD1, RFC5, SDHD, SERPINB6, DKK3, DECR1, ARID5A, CCNF, CENPA, ARHGAP15, UBE2C, LINS1, ASIC2, RPIA, CRHR2, TPO, VPS54, TMEM50A, RFC1, ANXA7, PIN1,
POLG2, RPS18, MSH6, USP39, COLEC10, TIMM8A, ZBTB5, KLHDC10, ARHGAP11A, XYLB, PGAP6, NUCB2, BLZF1, CDH16, CRMP1, ALK, RPLP0, FKBP15, RXYLT1, PART1, KRTAP4-7, MAGT1, NOL12, MATR3, HTR1E,
CLCN2, CNOT2, TGFA, RPS3, ATP6AP2, HSPA12A, PDLIM1, PCMT1, PTPN12, CLCC1, LMO1, EED, GUCA1B, PDPR, CHAF1A, SNRPA1, BCAP29, DCAF17, PKNOX1, USP1, TDP2, POMGNT1, LOC100127886, ZFYVE21, DPF1,
DAPK1, CCNB2, PPIA, GSC2, KMT5A, TGOLN2, KIR2DS1, KIR2DS2, ENAH, IFNA1, NUP85, EDRF1, GRIP1, LMOD1, FBXO21, MCHR1, CENPN, NFYA, SOS2, UBR7, RFPL3S, FDFT1, HCRTR1, TMEM183A, GP6,
RBMX, PIGC, CDC45, GPR68, DNM1L, POLQ, RANGRF, PIMREG, KIF18A, GNL3LP1, MYBL2, WSCD1, EEF1A1, SLC66A3, LILRA1, FANCI, EDC3, BBIP1, COA1, RRN3, RAB2A, C2CD5, SPATA31C2, PSMD14, MARCHF7,
CLTC, PHKG2, GTSE1, TXLNG, TEDC2, DSCC1, UNG, IFI16, PGK2, PTPRC, CD40LG, CD28, QTRT2, RINT1, PGAM1, SIRPB1, CRYBB2P1, TASOR, CMC2, GLRA1, HOMER2, EZH2, VPS26C, VCPIP1, TCP10L3,
RPS24, ESR1, BUB1, KIF2C, LYPD1, EXT2, TNFRSF10D, CABP5, MFSD6, CA5B, LOC282997, HNRNPA0, DLGAP5, SAP130, UROS, CEP68, NCLN, LOC441601, RPL41, CCNT2, NR1I2, ASPM, CEACAM3, PSMA5, CBLC

Gene list: GPR126 knockdown 96h PC3
